# CPC006 RMUGS 6H-ct-200783-10.0

Organism: Homo sapiens
Source: Enrichr library LINCS L1000 Chem Pert
Set type: genes differentially expressed after treatment with a drug or compound
Resource: https://clue.io/

Up-regulated or higher (78):
REG1CP, HLTF, DENR, ERLIN1, EOLA1, OR10H2, ATXN2L, BBX, ATP6V0C, EED, ANKRD12, CDHR1, DTL, SYNGR3, PTK2B, HMX1, PHGDH, ANKRD10, HSPH1, TEX10, CSNK1G1, CAP1, APOE, BSPRY, CLN3,
NALF2, HSP90B1, KNOP1, MAP3K4, FOXC2, TMEM267, CYLD, FOXF1, EP300, ASMTL, ALDOB, MTHFD2, IGHM, DCTD, DDR1, DGCR8, CFH, GNRHR, WASHC4, MELK, PPP2R5D, DPM2, CD81, UBR7, CDV3,
CASKIN2, NPRL2, GRID2, TADA3, NREP, KLHL21, CHAF1B, AURKA, ADH5, LAP3, FAH, DICER1, JAK3, HNRNPH2, FEZ2, DYRK1B, TFDP1, ANKRD36BP2, CRISP3, SOX4, LHFPL6, APOOL, APEH, ZNF586, SH3BP5,
DPY19L2P2, UBQLN2, ADCYAP1

Down-regulated or lower (59):
- AICDA (activation induced cytidine deaminase)
- AKAP13 (A-kinase anchoring protein 13)
- APMAP (adipocyte plasma membrane associated protein)
- APOBEC3G (apolipoprotein B mRNA editing enzyme catalytic subunit 3G)
- ATG5 (autophagy related 5)
- BTBD3 (BTB domain containing 3)
- CACNG5 (calcium voltage-gated channel auxiliary subunit gamma 5)
- CALR (calreticulin)
- CAPN9 (calpain 9)
- CCDC81 (coiled-coil domain containing 81)
- CDC14B (cell division cycle 14B)
- CGA (glycoprotein hormones, alpha polypeptide)
- COL4A3 (collagen type IV alpha 3 chain)
- CRB1 (crumbs cell polarity complex component 1)
- CRHR2 (corticotropin releasing hormone receptor 2)
- CRYBB1 (crystallin beta B1)
- CSGALNACT2 (chondroitin sulfate N-acetylgalactosaminyltransferase 2)
- CTSS (cathepsin S)
- CXCL5 (C-X-C motif chemokine ligand 5)
- DCAF11 (DDB1 and CUL4 associated factor 11)
- DDR2 (discoidin domain receptor tyrosine kinase 2)
- DTNA (dystrobrevin alpha)
- EYA2 (EYA transcriptional coactivator and phosphatase 2)
- FBXO11 (F-box protein 11)
- FLNA (filamin A)
- FLT1 (fms related receptor tyrosine kinase 1)
- FUBP1 (far upstream element binding protein 1)
- GABRR2 (gamma-aminobutyric acid type A receptor subunit rho2)
- GATA2 (GATA binding protein 2)
- GJB3 (gap junction protein beta 3)
- GOLGA1 (golgin A1)
- HAVCR1 (hepatitis A virus cellular receptor 1)
- HBS1L (HBS1 like translational GTPase)
- HLA-DRA (major histocompatibility complex, class II, DR alpha)
- IARS2 (isoleucyl-tRNA synthetase 2, mitochondrial)
- IMPDH1 (inosine monophosphate dehydrogenase 1)
- IQCH (IQ motif containing H)
- KRT84 (keratin 84)
- MOG (myelin oligodendrocyte glycoprotein)
- MSX1 (msh homeobox 1)
- NR2E3 (nuclear receptor subfamily 2 group E member 3)
- PPIB (peptidylprolyl isomerase B)
- PPID (peptidylprolyl isomerase D)
- PTPN13 (protein tyrosine phosphatase non-receptor type 13)
- PVR (PVR cell adhesion molecule)
- RASGRF1 (Ras protein specific guanine nucleotide releasing factor 1)
- RGS10 (regulator of G protein signaling 10)
- TALDO1 (transaldolase 1)
- TMEM230 (transmembrane protein 230)
- TPSB2 (tryptase beta 2)
- TSKU (tsukushi, small leucine rich proteoglycan)
- WWOX (WW domain containing oxidoreductase)
- ZNF821 (zinc finger protein 821)
- ZNF83 (zinc finger protein 83)
- ZNF862 (zinc finger protein 862)
- ZWILCH (zwilch kinetochore protein)
- ZWINT (ZW10 interacting kinetochore protein)
- ZXDB (zinc finger X-linked duplicated B)
- ZXDC (ZXD family zinc finger C)
